Set: MK-8353_COLO 205
Species: Homo sapiens
Database: Harmonizome dataset Tahoe Therapeutics Tahoe 100M Perturbation Atlas
Description: MK-8353 perturbation in COLO 205 cell line (Tahoe Therapeutics)
Set type: drug perturbation
Association: gene-drug perturbation associations by differential expression of gene following drug perturbation
Measurement: gene expression by RNA-seq

Increased expression (100):
- LMO7 (LIM domain 7)
- EXT1 (exostosin glycosyltransferase 1)
- EPSTI1 (epithelial stromal interaction 1)
- AKAP13 (A-kinase anchoring protein 13)
- INTS6 (integrator complex subunit 6)
- SMAD3 (SMAD family member 3)
- CYP3A5 (cytochrome P450 family 3 subfamily A member 5)
- DNAJC15 (DnaJ heat shock protein family (Hsp40) member C15)
- ZSWIM6 (zinc finger SWIM-type containing 6)
- GCLC (glutamate-cysteine ligase catalytic subunit)
- RNF213 (ring finger protein 213)
- GMDS (GDP-mannose 4,6-dehydratase)
- ERBIN (erbb2 interacting protein)
- ANXA2 (annexin A2)
- SP100 (SP100 nuclear body protein)
- MYO1E (myosin IE)
- SYNE2 (spectrin repeat containing nuclear envelope protein 2)
- STS (steroid sulfatase)
- ARHGAP26 (Rho GTPase activating protein 26)
- BAIAP2L1 (BAR/IMD domain containing adaptor protein 2 like 1)
- MCU (mitochondrial calcium uniporter)
- HCN1 (hyperpolarization activated cyclic nucleotide gated potassium channel 1)
- NFAT5 (nuclear factor of activated T cells 5)
- MX1 (MX dynamin like GTPase 1)
- CTNNA1 (catenin alpha 1)
- RIGI (RNA sensor RIG-I)
- CATSPERB (catsper channel auxiliary subunit beta)
- TJP1 (tight junction protein 1)
- MACC1 (MET transcriptional regulator MACC1)
- VCL (vinculin)
- SPTBN1 (spectrin beta, non-erythrocytic 1)
- TMC5 (transmembrane channel like 5)
- MAP7 (microtubule associated protein 7)
- EFNB2 (ephrin B2)
- ERN1 (endoplasmic reticulum to nucleus signaling 1)
- LPP (LIM domain containing preferred translocation partner in lipoma)
- LAMA4 (laminin subunit alpha 4)
- DST (dystonin)
- AREG (amphiregulin)
- SIPA1L2 (signal induced proliferation associated 1 like 2)
- ASPH (aspartate beta-hydroxylase)
- IFIT3 (interferon induced protein with tetratricopeptide repeats 3)
- MX2 (MX dynamin like GTPase 2)
- KYNU (kynureninase)
- ITGA2 (integrin subunit alpha 2)
- STAT1 (signal transducer and activator of transcription 1)
- RABGAP1L (RAB GTPase activating protein 1 like)
- FNDC3B (fibronectin type III domain containing 3B)
- PLSCR2 (phospholipid scramblase 2)
- HKDC1 (hexokinase domain containing 1)
- EPS8 (EGFR pathway substrate 8, signaling adaptor)
- RAB7A (RAB7A, member RAS oncogene family)
- ARIH1 (ariadne RBR E3 ubiquitin protein ligase 1)
- MYO5B (myosin VB)
- GULP1 (GULP PTB domain containing engulfment adaptor 1)
- DIP2B (DIP2 acetate--CoA ligase B (putative))
- TM4SF19 (transmembrane 4 L six family member 19)
- HIVEP2 (HIVEP zinc finger 2)
- RBM47 (RNA binding motif protein 47)
- ETV6 (ETS variant transcription factor 6)
- TSHZ2 (teashirt zinc finger homeobox 2)
- C6orf132 (chromosome 6 open reading frame 132)
- ZNF292 (zinc finger protein 292)
- RSAD2 (radical S-adenosyl methionine domain containing 2)
- ELOF1 (elongation factor 1)
- LCN2 (lipocalin 2)
- SIK3 (SIK family kinase 3)
- UBAP2 (ubiquitin associated protein 2)
- DIAPH1 (diaphanous related formin 1)
- ZHX2 (zinc fingers and homeoboxes 2)
- ALCAM (activated leukocyte cell adhesion molecule)
- SERINC5 (serine incorporator 5)
- PERP (p53 apoptosis effector related to PMP22)
- FNIP2 (folliculin interacting protein 2)
- NCEH1 (neutral cholesterol ester hydrolase 1)
- IFIT2 (interferon induced protein with tetratricopeptide repeats 2)
- SEPTIN9 (septin 9)
- MCTP1 (multiple C2 and transmembrane domain containing 1)
- MAP3K5 (mitogen-activated protein kinase kinase kinase 5)
- RAB10 (RAB10, member RAS oncogene family)
- BCL2L1 (BCL2 like 1)
- RFFL (ring finger and FYVE like domain containing E3 ubiquitin protein ligase)
- GAREM1 (GRB2 associated regulator of MAPK1 subtype 1)
- INPP4B (inositol polyphosphate-4-phosphatase type II B)
- VMP1 (vacuole membrane protein 1)
- PHF3 (PHD finger protein 3)
- PARP14 (poly(ADP-ribose) polymerase family member 14)
- MCL1 (MCL1 apoptosis regulator, BCL2 family member)
- CEMIP (cell migration inducing hyaluronidase 1)
- PDZD8 (PDZ domain containing 8)
- PRKCA (protein kinase C alpha)
- N4BP2L2 (NEDD4 binding protein 2 like 2)
- NABP1 (nucleic acid binding protein 1)
- LIMA1 (LIM domain and actin binding 1)
- POF1B (POF1B actin binding protein)
- TMEM65 (transmembrane protein 65)
- SIPA1L1 (signal induced proliferation associated 1 like 1)
- TOX3 (TOX high mobility group box family member 3)
- PITPNC1 (phosphatidylinositol transfer protein cytoplasmic 1)
- LYZ (lysozyme)

Decreased expression (100):
- HSP90B1 (heat shock protein 90 beta family member 1)
- HSPA5 (heat shock protein family A (Hsp70) member 5)
- TPT1 (tumor protein, translationally-controlled 1)
- UBC (ubiquitin C)
- NDRG1 (N-myc downstream regulated 1)
- PTMA (prothymosin alpha)
- GAPDH (glyceraldehyde-3-phosphate dehydrogenase)
- ELF3 (E74 like ETS transcription factor 3)
- RNF43 (ring finger protein 43)
- TOP2A (DNA topoisomerase II alpha)
- GFPT1 (glutamine--fructose-6-phosphate transaminase 1)
- SCD (stearoyl-CoA desaturase)
- P4HB (prolyl 4-hydroxylase subunit beta)
- P4HA1 (prolyl 4-hydroxylase subunit alpha 1)
- CALR (calreticulin)
- UBR2 (ubiquitin protein ligase E3 component n-recognin 2)
- HLA-B (major histocompatibility complex, class I, B)
- PDIA4 (protein disulfide isomerase family A member 4)
- CANX (calnexin)
- H1-0 (H1.0 linker histone)
- RNF149 (ring finger protein 149)
- TXNIP (thioredoxin interacting protein)
- ZMYND8 (zinc finger MYND-type containing 8)
- POLR2A (RNA polymerase II subunit A)
- PTEN (phosphatase and tensin homolog)
- RUNX1 (RUNX family transcription factor 1)
- PDIA3 (protein disulfide isomerase family A member 3)
- DIAPH3 (diaphanous related formin 3)
- ZMYM2 (zinc finger MYM-type containing 2)
- RHOBTB3 (Rho related BTB domain containing 3)
- ACBD3 (acyl-CoA binding domain containing 3)
- HDLBP (high density lipoprotein binding protein)
- MKI67 (marker of proliferation Ki-67)
- SREBF2 (sterol regulatory element binding transcription factor 2)
- WSB1 (WD repeat and SOCS box containing 1)
- NRIP1 (nuclear receptor interacting protein 1)
- RRBP1 (ribosome binding protein 1)
- TMSB10 (thymosin beta 10)
- ATP2C2 (ATPase secretory pathway Ca2+ transporting 2)
- KDM3A (lysine demethylase 3A)
- OGA (O-GlcNAcase)
- ARL6IP1 (ARL6 interacting reticulophagy regulator 1)
- DDX17 (DEAD-box helicase 17)
- CALU (calumenin)
- UBE2D3 (ubiquitin conjugating enzyme E2 D3)
- LOC112694756 (uncharaterized LOC112694756)
- AP3B1 (adaptor related protein complex 3 subunit beta 1)
- RBPJ (recombination signal binding protein for immunoglobulin kappa J region)
- GNAS (GNAS complex locus)
- ZKSCAN1 (zinc finger with KRAB and SCAN domains 1)
- PRELID2 (PRELI domain containing 2)
- AHI1 (Abelson helper integration site 1)
- SBF2 (SET binding factor 2)
- USP3 (ubiquitin specific peptidase 3)
- MBNL2 (muscleblind like splicing regulator 2)
- NAMPT (nicotinamide phosphoribosyltransferase)
- EPCAM (epithelial cell adhesion molecule)
- SMC4 (structural maintenance of chromosomes 4)
- CD46 (CD46 molecule)
- PDK3 (pyruvate dehydrogenase kinase 3)
- PTPRF (protein tyrosine phosphatase receptor type F)
- TMEM263 (transmembrane protein 263)
- SEC24D (SEC24 homolog D, COPII component)
- TTC3 (tetratricopeptide repeat domain 3)
- HLA-C (major histocompatibility complex, class I, C)
- BTBD9 (BTB domain containing 9)
- GOLGA4 (golgin A4)
- COPB1 (coat protein complex I subunit beta 1)
- WDR45B (WD repeat domain 45B)
- TM9SF2 (transmembrane 9 superfamily member 2)
- PIK3C2A (phosphatidylinositol-4-phosphate 3-kinase catalytic subunit type 2 alpha)
- HIVEP3 (HIVEP zinc finger 3)
- MCTP2 (multiple C2 and transmembrane domain containing 2)
- NCOR1 (nuclear receptor corepressor 1)
- RAB1A (RAB1A, member RAS oncogene family)
- LMAN1 (lectin, mannose binding 1)
- ESRP1 (epithelial splicing regulatory protein 1)
- FDPS (farnesyl diphosphate synthase)
- BRCA2 (BRCA2 DNA repair associated)
- MYH9 (myosin heavy chain 9)
- DHRS3 (dehydrogenase/reductase 3)
- HIF1A (hypoxia inducible factor 1 subunit alpha)
- PCK1 (phosphoenolpyruvate carboxykinase 1)
- JUN (Jun proto-oncogene, AP-1 transcription factor subunit)
- PRRC1 (proline rich coiled-coil 1)
- RBM39 (RNA binding motif protein 39)
- UBAC2 (UBA domain containing 2)
- LDHA (lactate dehydrogenase A)
- RPL12 (ribosomal protein L12)
- GRAMD2B (GRAM domain containing 2B)
- BHLHE40 (basic helix-loop-helix family member e40)
- EHF (ETS homologous factor)
- AHNAK (AHNAK nucleoprotein)
- TMEM62 (transmembrane protein 62)
- RPS6 (ribosomal protein S6)
- PCBP2 (poly(rC) binding protein 2)
- HLA-E (major histocompatibility complex, class I, E)
- NUCB2 (nucleobindin 2)
- NPEPPS (aminopeptidase puromycin sensitive)
- EIF1 (eukaryotic translation initiation factor 1)
